# Genes Changed In HDACi 4B Vs Vehicle Treated Friedreich Ataxia Patient Blood Cells GSE30933

Organism: Mus musculus
Source: Enrichr library HDSigDB Mouse 2021
Set type: gene signatures collected for Huntington's disease research
Resource: https://www.hdinhd.org/

Genes (1059):
A4galt Abca3 Abhd11 Abhd14a Abhd18 Abhd8 Abitram Ablim1 Ablim2 Acads Acbd4 Ace Aco2 Acy1 Acyp1 Adam28 Adamts4 Adamts6 Adamtsl5 Adap1 Adarb1 Adck1 Adcy4 Adgra2 Adgrl1
Adi1 Adprs Adtrp Afg1l Afg3l2 Agtpbp1 Ahr Aifm1 Akt1s1 Aldh16a1 Aldoa Alg1 Alg13 Alg14 Alg3 Alg8 Alpi Alpk2 Alyreffm7 Amot Ampd3 Anapc16 Anapc7 Ang6 Angptl6
Ank3 Ankhd1 Ano8 Anxa1 Anxa11 Ap1b1 Ap2m1 Ap3m2 Ap5s1 Apex2 Apobr Apool Arap3 Arhgap12 Arhgap32 Arid5b Arl3 Arl4a Armc10 Armc6 Armcx2 Arpin Arsb Asap3 Atf5
Atl1 Atl3 Atp13a2 Atp23 Atp2a2 Atp2b4 Atp6v0e2 Atp6v1e2 Atp6v1f Atp8b2 Aurkaip1 Axin2 B4galnt4 B4galt4 B4galt7 B9d2 Baalc Baiap2l1 Banf1 Bckdha Bckdk Bcl11b Bcl2 Bcl6 Bcl9
Bcor Bcorl1 Bdh1 Bet1l Bex3 Bicdl1 Bicral Birc3 Blnk Bloc1s5 Bmp2k Bnipl Brd4 Brms1 Bspry Btg1 C1rl Cacna1f Calml4 Calr Caly Camk2n1 Camta1 Capn11 Capn12
Card10 Card9 Cavin1 Cbr1 Cbx7 Ccdc14 Ccdc34 Ccdc66 Ccl2 Ccnb1ip1 Ccnyl1 Ccr7 Cd44 Cd5 Cd55 Cd96 Cdc7 Cdcp1 Cdk6 Cdkal1 Cdkn1c Cdkn2c Cds1 Cenpp Cep68
Cep70 Cep95 Cercam Cetn2 Cfp Cgas Cgn Chchd10 Chchd4 Chchd5 Chchd6 Chd7 Chd9 Chmp2a Chst14 Cinp Ckb Cldn12 Cldn7 Cldnd1 Clec12a Clec5a Clhc1 Clic5 Clip3
Cln6 Clta Cluh Cnfn Cnn3 Cnpy3 Cnpy4 Cnr2 Cnst Cntln Cntnap1 Coa4 Coa7 Cog5 Cog7 Col18a1 Col6a2 Col6a3 Col7a1 Col9a2 Commd1 Comt Cope Coprs Coq2
Coq7 Coro6 Cox15 Cox8a Cplane2 Cplx1 Cpt1c Cr2 Crip2 Crtap Crybb1 Csf3r Cubn Cxadr Cxcl11 Cxcl12 Cxcr4 Cxxc5 Cyb5d1 Cyc1 Cyfip2 Cyp2r1 Dbn1 Dcps Ddit4
Ddo Ddt Ddx10 Ddx49 Dele1 Dennd2c Derl3 Dhdh Dhrs4 Dhrs9 Dhrsx Dhx35 Dhx58 Dixdc1 Dlk2 Dll1 Dnaja4 Dnajb12 Dnajb2 Dnajc12 Dnajc17 Dnajc28 Dnajc3 Dnpep Dnph1
Dock1 Dock3 Dock9 Dohh Dok3 Dpagt1 Dpcd Dph2 Dpp3 Dpp9 Drap1 Dus3l Dusp8 Dynlt3 Dyrk3 Ears2 Ebna1bp2 Echdc3 Ecrg4 Ecsit Eef1a2 Efemp2 Efhd1 Efna1 Eif4e2
Eif4ebp1 Eif5a2 Elapor1 Elovl1 Elovl4 Elp4 Eml4 Enc1 Endog Eno2 Enpp4 Epb41l5 Epha1 Eps15l1 Erbb3 Ercc1 Ergic3 Erp27 Errfi1 Eva1b Exosc5 Extl2 F12 F13a1 F2rl1
Fah Fam107b Fam117b Fam171a1 Fam174a Fam174c Fam184a Fam216a Fam241b Fam91a1 Fance Farp1 Farsb Fbln5 Fbn2 Fbxl16 Fbxo2 Fbxo32 Fbxo34 Fbxo44 Fbxo6 Fbxw9 Fech Fermt3 Fez1
Fgf11 Fgf9 Fgfrl1 Fhl1 Filip1l Flt4 Flywch1 Fmnl2 Fndc11 Folr2 Foxd2 Foxo3 Frmd6 Fsd1 Fuca2 Fuom Fxyd1 Fxyd2 Fxyd7 Fyco1 Fyn Fzd3 G6pc3 Gabbr1 Galk2
Galr2 Gamt Gatad2b Gatb Gbe1 Gchfr Gemin6 Gfi1 Glyctk Gmip Gmppb Gng8 Gnl1 Golga7b Gosr2 Gpatch4 Gpbar1 Gpc2 Gpn2 Gpr171 Gpr174 Gpr84 Gprasp2 Gprasp3 Grin3b
Grpel2 Grwd1 Gse1 Gspt2 Gss Gstm2 Gtf2a1l Gtf2f1 Gtf2ird1 Gtf2ird2 Gypc H2aj H2az1 H2bc12 H2bc14 H2bc15 H2bc21 H2bc6 Habp4 Hacd4 Hamp2 Haus4 Hcfc1r1 Hdgf Heatr3
Herc2 Hgh1 Hint3 Hip1r Hmbs Hnrnpdl Hook2 Hoxa5 Hps1 Hscb Hsd17b10 Hsd17b6 Hsd17b7 Hsf4 Hspa2 Hsph1 Htra1 Hyou1 Ica1 Ica1l Icam2 Icam4 Icam5 Idh2 Idh3a
Idh3g Ift140 Igfbp4 Igip Il12rb1 Il18 Il18r1 Il3 Il7 Inf2 Ino80c Ipo13 Isyna1 Itfg2 Itga3 Itgb1bp2 Itgb7 Itk Itm2c Itpa Itsn1 Ivd Jag2 Jarid2 Jmjd1c
Jsrp1 Kank3 Kat6a Katnal1 Kcnh3 Kcnj5 Kcnk13 Kcnk6 Kcnma1 Kif1b Kif22 Klf12 Klf9 Klhdc1 Klrg1 Knop1 Krt18 Krt2 L1cam L3mbtl3 Lair1 Lama5 Lancl2 Laptm4b Lars2
Layn Lck Letm1 Lgals9 Lhx2 Lilra5 Lmbr1l Lmod3 Lnpep Lnx2 Lonrf3 Loxl3 Lpin1 Lratd2 Lrfn4 Lrrc1 Lrrc20 Lrrc41 Lrrc56 Lst1 Lta4h Ltbp4 Ly9 Lypd3 Lyrm2
Lyst Lzts1 Lzts3 Magt1 Mamld1 Man2b1 Maoa Map3k20 Map3k6 Map4k2 Mapre2 Mapre3 Marcksl1 Marco Max Mboat7 Mcemp1 Mcm5 Mcm8 Mdc1 Med27 Med8 Mep1a Metrn Mettl1
Mex3b Mfge8 Mgll Mgp Micos13 Miip Mipep Mkks Mlec Mllt11 Mlst8 Mlycd Morc4 Mpdu1 Mphosph6 Mpzl1 Mpzl2 Mrgbp Mrpl12 Mrpl15 Mrpl18 Mrpl23 Mrpl27 Mrpl37 Mrpl54
Mrps12 Mrps18a Mrps6 Mrps7 Mrtfa Mrto4 Mst1 Mt3 Mterf4 Mtg1 Mthfd1 Mtmr11 Mtmr12 Mturn Mvb12b Mx2 Mxd1 Mxra7 Myadm Mycbp2 Mydgf Myg1 Myh10 Myl6b Myo19
Myo1c Myo1e Myo7a Myom1 N4bp2l2 Naaa Nabp1 Naga Naglu Nagpa Napa Nat8f6 Nav1 Nckap1 Nckipsd Nde1 Ndfip2 Ndufa10 Ndufa9 Ndufb2 Ndufs3 Ndufs7 Nectin3 Nelfe Nfe2
Nfe2l1 Nhlrc2 Nipsnap1 Nit2 Nkd2 Nlgn2 Nln Nlrp12 Nmb Nmrk1 Nomo1 Nop16 Noxa1 Npas1 Npat Nr1h3 Nr2c2ap Nras Nrde2 Nrgn Nrm Nrp1 Nrp2 Nrsn2 Nsdhl
Nt5dc2 Ntn5 Nubp1 Nudt10 Nudt16 Nudt3 Nupr1 Nxf1 Oas2 Ocel1 Ociad2 Odad3 Odc1 Opa3 Orai2 Ormdl1 Os9 Osgin1 Ovca2 Ovgp1 P2rx1 P3h3 P4ha2 Pak1ip1 Parvb
Parvg Patj Pax8 Pbrm1 Pcbd1 Pccb Pcgf2 Pck2 Pcmt1 Pcolce Pcsk1n Pcsk5 Pdcd4 Pde7a Pdia4 Pdia5 Pdia6 Pdk3 Pdzd4 Pdzd7 Peli2 Pemt Pes1 Pex10 Pfdn6
Pfkm Pfn2 Pgls Pgm2l1 Phf13 Phldb1 Phpt1 Pias3 Pigw Pik3ip1 Pip4k2b Piwil2 Pkn3 Plac8 Plag1 Plagl1 Plcl2 Plekha5 Plekhg2 Plekhh2 Plekhh3 Plk4 Plod1 Plod3 Plxdc1
Plxnb1 Pmch Pmf1 Pmm2 Pnma2 Podxl2 Poglut3 Pola2 Pold3 Polr1c Pomgnt2 Pou4f1 Ppfia3 Ppp1cb Ppp1r13l Ppp1r16b Prcc Prdm8 Prg4 Prkaa1 Prkcb Prkch Prkcq Prr11 Prr7
Prrt2 Prrt3 Prss36 Prss3l Prxl2a Prxl2c Psen2 Psmb5 Ptges2 Ptgir Pth2 Ptk2 Ptpa Ptrh1 Ptrhd1 Pum3 Purb Pusl1 Pwwp3a Pxdc1 Pycard Pygo2 Pyroxd1 Qpct Qtgal
Qtrt1 Rab11fip5 Rab3ip Rab6b Rabggta Rad51ap1 Radx Rala Ralgapa1 Ralgps1 Rapgef6 Rarres1 Rassf4 Rbm17 Rbm28 Rbm3 Rbm4b Rcor3 Rdh16 Reck Reep5 Rell2 Rem2 Retreg1 Rexo5
Rfesd Rhobtb3 Rhoc Rictor Rims3 Rin1 Ring1 Rinl Rln1 Rnase4 Rnaseh2a Rnf144a Rnf24 Rnh1 Robo3 Rpf2 Rpl37rt Rps21 Rps6ka4 Rps6ka5 Rpusd1 Rrbp1 Rrp9 Rtcb Rtn2
Rtp4 Rwdd2a S100a13 S100z S1pr1 Sall2 Samd1 Samd14 Samhd1 Saraf Sav1 Scamp2 Scarb1 Scimp Sco2 Sdhb Sdhc Sec22c Sec62 Sel1l3 Selenom Selenos Sema4d Sema4f Septin3
Septin6 Serinc5 Serpine2 Serpinf2 Serpini1 Setd4 Sfxn4 Sgce Sgpl1 Sh2d1a Sh3bgrl2 Shisa2 Sidt2 Siglecl2 Sik1 Sirpa Sirt4 Skap1 Slc16a10 Slc16a11 Slc17a7 Slc18b1 Slc22a17 Slc23a2 Slc25a14
Slc25a23 Slc25a43 Slc25a51 Slc26a6 Slc27a3 Slc29a1 Slc29a2 Slc29a3 Slc2a3 Slc2a8 Slc2a9 Slc30a7 Slc35a2 Slc35a4 Slc35b1 Slc35d2 Slc38a1 Slc38a12 Slc38a7 Slc39a3 Slc44a1 Slc44a2 Slc46a1 Slc52a2 Slc5a6
Slc6a6 Slco4c1 Smad3 Smagp Smarcb1 Smarcd3 Smyd3 Snrk Snrnp25 Snx11 Snx24 Snx6 Sorbs3 Sox12 Sox4 Sox8 Sp100 Sp140 Spag7 Sparc Spats2l Spcs3 Speg Spib Spink2
Spon1 Spout1 Spred2 Spry1 Spryd4 Srfbp1 Srm Srprb Srrm2 St8sia1 Stac3 Stag3 Stambpl1 Stard10 Stat4 Steap3 Stimate Stk17b Stk32c Stpg1 Strbp Stx1a Sucnr1 Susd1 Susd3
Susd4 Suv39h1 Sv2a Syngr1 Syngr3 Synj2 Syp Syt11 Sytl2 Sytl3 Tango2 Taok2 Tarbp2 Tbl1x Tbl1xr1 Tbpl1 Tcea2 Tcea3 Tcfl5 Tead2 Tedc1 Tent5c Tfpt Them6 Thoc6
Thop1 Timm44 Tiparp Tjp3 Tlcd3b Tm2d3 Tm7sf2 Tm9sf1 Tmed1 Tmem106c Tmem14a Tmem156 Tmem169 Tmem192 Tmem200a Tmem243 Tmem255b Tmem268 Tmem44 Tmem59l Tmem71 Tmub1 Tnfaip3 Tnfaip8l1 Tnfaip8l2
Tnfrsf10b Tnfsf13 Tnfsf4 Tnnt1 Tomm40 Tor2a Tor3a Tor4a Tpcn2 Tpst1 Trappc2b Trex2 Trib3 Trim14 Trim25 Trim46 Trim47 Trim69 Trim7 Trip10 Trmt1 Trnp1 Trpc1 Trpv2 Try5
Tshz3 Tspan10 Tspan4 Tspan7 Tspan9 Ttc3 Ttf2 Ttyh2 Tubb3 Tubb4a Tubb4b Tubb6 Tuft1 Tut4 Txk Txlnb Txn2 Txnrd2 Ubfd1 Ubqlnl Ufc1 Upk1a Uqcc2 Uqcr10 Urb2
Use1 Vamp8 Vav2 Vcl Wdr12 Wdr33 Wdr4 Wdr54 Wdr90 Wnt10b Xpc Xpnpep2 Xylt2 Yif1b Yjefn3 Ypel2 Ypel4 Ypel5 Zbtb16 Zbtb20 Zbtb21 Zbtb3 Zbtb33 Zcwpw1 Zdhhc11
Zdhhc19 Zdhhc24 Zdhhc9 Zfp14 Zfp2 Zfp90 Zmym2 Znrd2 Zscan18

Study: GSE30933
